CPC013 VCAP 6H-BRD-K09460252-10.0
Homo sapiens, Enrichr library LINCS L1000 Chem Pert

Set type: genes differentially expressed after treatment with a drug or compound
Resource: https://clue.io/

Up-regulated or higher (28):
- HLA-DRA (major histocompatibility complex, class II, DR alpha)
- ATXN10 (ataxin 10)
- COL8A1 (collagen type VIII alpha 1 chain)
- CACNB2 (calcium voltage-gated channel auxiliary subunit beta 2)
- CASP10 (caspase 10)
- ASGR2 (asialoglycoprotein receptor 2)
- APOC4 (apolipoprotein C4)
- NMT1 (N-myristoyltransferase 1)
- FN1 (fibronectin 1)
- NOLC1 (nucleolar and coiled-body phosphoprotein 1)
- RETREG2 (reticulophagy regulator family member 2)
- LINC00588 (long independently transcribed non-coding RNA 588)
- CAPRIN2 (caprin family member 2)
- CEBPE (CCAAT enhancer binding protein epsilon)
- NALF2 (NALCN channel auxiliary factor 2)
- NUBP2 (NUBP iron-sulfur cluster assembly factor 2, cytosolic)
- DDB2 (damage specific DNA binding protein 2)
- APOD (apolipoprotein D)
- CTNNA1 (catenin alpha 1)
- CROCC (ciliary rootlet coiled-coil, rootletin)
- CCDC25 (coiled-coil domain containing 25)
- BRD4 (bromodomain containing 4)
- DBP (D-box binding PAR bZIP transcription factor)
- FAM184A (family with sequence similarity 184 member A)
- MTCL1 (microtubule crosslinking factor 1)
- FASTKD2 (FASTK mitochondrial RNA regulator 2)
- UBE3C (ubiquitin protein ligase E3C)
- CCL5 (C-C motif chemokine ligand 5)

Down-regulated or lower (21):
RENBP, ZFAND5, ASB4, ZNF407, LGR4, IFRD1, INPP5B, PRR16, KCNQ2, PRAMEF11, IREB2, PDE4A, NOX1, NRG1, LAMP2, FASTKD5, KDM4A, KCNF1, PRAMEF12, INHBE, LPAR2
